Organism: Homo sapiens
Source: Enrichr library L1000 Kinase and GPCR Perturbations
Set type: genes differentially expressed after knockdown, knockout, mutation or overexpression of the named gene
Resource: https://clue.io/

Up-regulated or higher (300):
ABCB9, ABCD2, ADAMTS6, ADAMTSL2, AGRP, ALX4, ANGPT4, ANKRD12, ANKS1B, APOBEC2, ARHGEF4, ATP1B4, ATP6V1D, ATXN2L, ATXN3, AVPR1A, B3GALT1, B3GALT5, BAMBI, BOK, BTBD7, BTF3, C13ORF41, CACNA1S, CBFA2T2,
CBLB, CCDC144A, CCDC57, CCP110, CCT8L2, CD28, CDC40, CDKL5, CDON, CELF3, CHAT, CHRNA4, CHRNB3, CHRND, CHRNE, COL19A1, COLQ, CRYBG2, CTAGE1, CTAGE11P, CYLC1, CYP11B2, DCC, DIAPH2-AS1, DLX4,
DNAJC28, DOCK5, DOP1A, DRD2, DRD3, DYM, EDA, ELP6, ENTREP2, EPHA3, EPN3, ETV3, FABP2, FAM110D, FAM182B, FAM90A1, FASLG, FBXO24, FBXW10B, FFAR3, FGF20, FGF8, FLT3LG, FNDC8, FOXE3,
FOXJ3, FOXP3, FRAS1, FRMPD1, FSHB, FUT6, GAB1, GALR1, GCK, GDF11, GGTLC2, GH1, GH2, GHR, GJA9, GLRA1, GNRH1, GOLGA8G, GP6, GP9, GPC1, GPR135, GPR173, GPR25, GPR31,
GPR85, GRID2, GTPBP10, GZMM, H2BC11, H4C1, H4C6, H4C7, HCG4, HFE, HNF1A, HSD17B14, HSD3B1, ID2B, IGFALS, IGHV5-78, IL19, IL23A, ING4, IRGC, ITCH, ITGB4, ITSN2, KCNC2, KCNK7,
KDM6B, KEAP1, KIAA0408, KIAA0509, KIAA1654, KIR2DL1, KIR2DL3, KIR3DL1, KIR3DS1, KLHL20, KSR1, L3MBTL1, LAMTOR3, LDB1, LGALS14, LGALS8, LHB, LINC00474, LINC01587, LINC02249, LMTK2, LOC257152, LOC644450, LOC729164, LRP2BP,
LY6G6E, MAP2K7, MAPRE3, MAU2, MIA2, MLLT10, MR1, MTMR12, MYCNOS, MYEF2, MYF5, MYO7B, MYOG, N4BP1, NAG18, NAT8B, NEU2, NEUROD4, NFE2L2, NFRKB, NHLH2, NOVA2, NOX3, NPBWR2, NPFFR1,
NR5A1, NUDT7, OGFR, OPRD1, OR10H2, OR11A1, OR2H2, OR3A1, OR7C1, OSBPL7, P2RX2, PCDH11X, PCDHB1, PCDHGA1, PCDHGA3, PCDHGC3, PDZD7, PFKFB2, PGK2, PIK3C3, PITX3, PIWIL1, PIWIL2, PKD1L1-AS1, PLEKHA2,
PLEKHH3, PLK3, PLSCR2, POLR2A, PPARA, PPP1R2C, PPP1R37, PPY2P, PRKACG, PRKN, PSG2, PSG3, PSMB1, PSME1, RAB8B, RAB9BP1, RAD52, RASAL2, RASGRP2, RAVER2, RBM5, RENBP, RIN1, RPL13A, RPL29,
RPL3, RPL7, RPLP0, RPS6, RRH, RRN3P1, RSF1, RUNX1T1, RUNX2, S100G, SCN2B, SDHD, SEC14L3, SERPINA3, SERPINB13, SFRP5, SLC12A4, SLC15A1, SLC25A42, SLC25A6, SLC49A3, SLC6A20, SMAD9, SMG7-AS1, SNPH,
SNRNP35, SNTB1, SNX13, SOX14, SOX30, SP3P, SPTBN5, SSTR3, SSX7, TACR1, TAS2R10, TAS2R3, TBC1D29P, TBX1, TCP10L3, TDG, TECTA, TEF, TEX13A, TMEM115, TNFRSF13B, TNXB, TPT1, TPT1P8, TRGV5,
TRIM46, TRIP11, TRMT9B, TRPC3, TSBP1, TTC22, UBA52, USP2, USP29, UTF1, VPS50, WNT1, WNT11, XYLB, ZFP2, ZNF224, ZNF235, ZNF276, ZNF335, ZNF362, ZNF44, ZNF692, ZNF771, ZSWIM1, ZZEF1

Down-regulated or lower (300):
ACTB, ADAM3A, ADAM5, ADARB2, ADGRV1, ADH5, AFF2, AGO1, AIPL1, AK2, AKR7A2, ALX3, ANKRD34C, ANXA7, AP4E1, AP4S1, ARMH3, ASIC2, ATXN8OS, AURKA, AZGP1P1, B4GALT7, BCAS4, BCS1L, BIN3-IT1,
C1orf159, C1orf35, CADM3, CALU, CBLN1, CBX5, CCDC106, CCHCR1, CCNF, CDC23, CDC25C, CDK2, CEACAM4, CENPM, CEP41, CEP72, CFAP46, CHPF2, CHRNA5, CHRNG, CLBA1, CLTA, CMKLR1, CNKSR2, CNTN5,
COL4A4, COL8A1, CPN2, CROCC, CYP2U1, DCAF8, DDX10, DDX28, DEDD, DELE1, DENND4B, DENND6B, DESI1, DGCR5, DHDDS, DHODH, DHX34, DMAC2, DNAAF5, DNAJC16, DPY19L1, DRICH1, DTNB, DUS2, DUS4L,
EFCAB6, EFR3B, EMC1, ENOPH1, ENTR1, EPS15L1, EXOSC2, FABP5, FAM76A, FANCA, FARS2, FBXO41, FGD1, FGF22, FGF23, FKRP, FKTN, FLRT1, FRS3, GABARAPL3, GABRA3, GABRG3, GARNL3, GCC1, GEMIN7,
GFM1, GNG13, GNPDA1, GOSR2, GPALPP1, GPR107, GRK6, GRM1, GRM7, H3-4, HDAC3, HGH1, HLCS, HMGN2, HOXB9, HROB, IFNA8, IFT54, IGHA1, IGHG1, IL12B, IL21, IL3, INVS, IQSEC2,
JMJD7, JPT2, KATNB1, KCNA10, KCNJ1, KCNQ3, KIF18B, KIF25, KLHDC2, KPNA4, KRT19, KRTAP1-3, L2HGDH, LIMK1, LLGL1, LMAN2, LMX1B, LOC100130331, LOC100131298, LOC100287483, LOC79999, MAN1A2, MAPK4, MASP2, MBOAT7,
MCF2, MCM3, METTL2B, MINAR1, MPIG6B, MRM1, MRPS16, MRPS18C, MTNR1A, MTOR, MYO3A, NAAA, NEIL3, NLE1, NOC4L, NOL10, NOL6, NOS1, NPLOC4, NPY2R, NRXN3, NUDCD3, NUP188, NUP85, ODAD2,
OLAH, OR1A2, OR1E1, OR1F2P, OR2B2, OR2B6, OR2H1, OR51E2, OR7A17, OSGIN2, OTUD7B, PABPC1, PARL, PARP1, PBOV1, PHEX, PIDD1, PLA2G3, PLAA, POLDIP2, POLR1D, POLR1G, POLR3F, PPP3CB, PRIM2,
PRKAA2, PRKG2, PRMT7, PRO2012, PRPF31, PRPS1L1, PRR3, PSME3IP1, PSPN, PTCD1, PTMA, PTTG2, PUF60, PUS1, RASSF8, RBM12, RBM19, RBPJL, RECQL5, RFX3, RHO, RNF216, RNF40, RNF8, RORB,
RPIA, RPS14, RPS23, RPS3A, RRP1, RRP8, RUBCN, RUVBL1, S1PR2, SCAI, SCAMP4, SCLY, SCN8A, SIVA1, SKP1, SLC13A3, SLC25A13, SLC34A1, SLC5A2, SLC5A7, SLC66A1, SLC66A3, SLC9A3, SNAPC4, SNRPC,
SNTB2, SNX29, SPAG8, SPATA31F2P, SPINT3, SPRED2, STAT5B, STEEP1, SUV39H1, TACO1, TACR3, TBCE, TDRKH, TEDC2, THPO, TIMM9, TLX1, TMCO1, TMEM151B, TMEM97, TNK2, TRAF2, TRAPPC14, TRAPPC9, TRIM27,
TRMT5, TSPY1, TSR3, TTI1, TUBA8, TUBB7P, UBE2D2, URB1, USP39, VRK3, WDR4, WDR55, ZBTB14, ZFP64, ZFR2, ZNF132, ZNF142, ZNF324B, ZNF41, ZNF442, ZNF614, ZNF639, ZNF749, ZNF768, ZNF821

Gene set: PIM1 knockdown 96h PC3
